Set: LJP007 HCC515 24H-ALW-II-49-7-10
Species: Homo sapiens
Database: Enrichr library LINCS L1000 Chem Pert
Set type: genes differentially expressed after treatment with a drug or compound
Resource: https://clue.io/

Up-regulated or higher (51):
AMIGO2 ARL4C DUSP4 TXNIP EGR3 PAM G0S2 TLR4 AFF1 FOSL1 STX1A HMGA2 LXN SRGN SPRY2 SLURP1 BNIP3L SOX9 NR4A2 SQOR PHLDA1 KCNN4 CALML5 MAFF DUSP5
DUSP6 AREG NETO2 GPATCH8 ZNF185 HBB GJA1 RGS5 BEX1 MET STC1 ENOSF1 TM4SF1 GLRX CSGALNACT1 EREG SELENBP1 SERPINB1 CTSL NELL2 SMAD3 TGFBI TGM2 QPCT PMEPA1
TIPARP

Down-regulated or lower (46):
- ADH1B (alcohol dehydrogenase 1B (class I), beta polypeptide)
- AKR1C2 (aldo-keto reductase family 1 member C2)
- ALCAM (activated leukocyte cell adhesion molecule)
- ANGPT1 (angiopoietin 1)
- AURKA (aurora kinase A)
- AUTS2 (activator of transcription and developmental regulator AUTS2)
- CCNA2 (cyclin A2)
- CD48 (CD48 molecule)
- CDKN3 (cyclin dependent kinase inhibitor 3)
- COL1A1 (collagen type I alpha 1 chain)
- COL5A1 (collagen type V alpha 1 chain)
- CREB1 (cAMP responsive element binding protein 1)
- DIPK1A (divergent protein kinase domain 1A)
- FEZ1 (fasciculation and elongation protein zeta 1)
- FGFR3 (fibroblast growth factor receptor 3)
- FOXM1 (forkhead box M1)
- FST (follistatin)
- GPM6B (glycoprotein M6B)
- HMGCS2 (3-hydroxy-3-methylglutaryl-CoA synthase 2)
- HSD17B2 (hydroxysteroid 17-beta dehydrogenase 2)
- HSPD1 (heat shock protein family D (Hsp60) member 1)
- IDH2 (isocitrate dehydrogenase (NADP(+)) 2)
- IFIT1 (interferon induced protein with tetratricopeptide repeats 1)
- IGHM (immunoglobulin heavy constant mu)
- IL7R (interleukin 7 receptor)
- JCHAIN (joining chain of multimeric IgA and IgM)
- LMO4 (LIM domain only 4)
- MAP4K4 (mitogen-activated protein kinase kinase kinase kinase 4)
- MARCKS (myristoylated alanine rich protein kinase C substrate)
- MFAP5 (microfibril associated protein 5)
- NGRN (neugrin, neurite outgrowth associated)
- PEG10 (paternally expressed 10)
- PLPBP (pyridoxal phosphate binding protein)
- PSPH (phosphoserine phosphatase)
- QPRT (quinolinate phosphoribosyltransferase)
- RAD23B (RAD23 nucleotide excision repair protein B)
- SCRG1 (stimulator of chondrogenesis 1)
- SORL1 (sortilin related receptor 1)
- SPINK1 (serine peptidase inhibitor Kazal type 1)
- TAGLN (transgelin)
- TIMP3 (TIMP metallopeptidase inhibitor 3)
- TMEM97 (transmembrane protein 97)
- TPSAB1 (tryptase alpha/beta 1)
- TPSB2 (tryptase beta 2)
- TSPAN13 (tetraspanin 13)
- VCAN (versican)
